Organism: Homo sapiens
Source: Enrichr library LINCS L1000 Chem Pert Consensus Sigs
Set type: genes differentially expressed after treatment with a drug or compound
Resource: https://maayanlab.cloud/sigcom-lincs/#/Download

Up-regulated or higher (247):
TCF7L1, ATP1B3, REV1, PRSS8, NOTCH1, DPYSL2, CYBA, ELF4, AMD1, USP22, CRY1, S100A4, NCALD, KRT16, FAM169A, IGFBP5, MUC5B, DEF8, ANGPT1, RPN1, DKK4, TMEM45A, FGF9, TNFRSF10B, LPGAT1,
RAB29, TFF3, KLK11, EFHD2, SCARB1, SMPDL3A, ADI1, RPS4Y1, SC5D, NBEAL2, MBP, MANSC1, RRAGA, AKR1C2, PTGIS, GHR, PDGFRL, TAGLN2, SDF2L1, HLA-G, ISOC1, CLIC3, KRT14, SLK, LYN,
CXCL14, MAPK9, PHACTR2, HERPUD1, PERP, SMAD7, NAPA, AMDHD2, TACC2, CD44, ASPN, TRIM29, ZNF160, TEX10, COX17, PLA2G2A, BGN, TNK2, PROM1, GLDC, SEPHS2, TUBB6, MGP, RCAN2, SFRP1,
SMARCA2, CXCL12, MED13, CTSF, AOPEP, DUSP7, PLIN2, SUV39H1, CFB, SLURP1, EPHB6, BASP1, EML3, ADCY9, LOXL1, DLK1, CAPN2, SNCA, HSPA1A, ATF5, GPX3, SFPQ, CYCS, STAP2, PSME4,
C7, KCNE4, CLEC11A, UCP2, DSP, TIMP1, PLXNC1, TXNRD1, HOPX, EFNA1, SLC38A1, ZNF721, RAB5IF, MSMB, GLS, AOC1, MPZL2, STX4, HSD17B2, MICALL1, MBOAT7, EIF1AY, DEGS1, LSM6, SCP2,
KANK1, MPC2, MAP2K2, GEM, GPATCH8, KRT23, GNA11, RNF6, CAPN1, KRT7, ABAT, SERPINF1, ACSL1, AKR1C1, TMEM165, POLR1D, OSBPL3, XYLT1, RFK, SIDT2, NPTX2, VDAC3, SLC20A1, LRPAP1, RNPS1,
PLAAT1, UPK3B, DNM1L, RAP1GAP2, FGG, PECR, TGFBI, KLF10, SPOCK1, TBC1D10B, CTSD, AHR, CCL19, DLC1, EHBP1L1, ELAC2, KAT6A, WASL, NUP210, MFAP2, GSTP1, USP33, TFRC, DGKZ, PPP1CB,
IMPA2, UBE2S, ACADVL, SLIT2, MFAP5, LRP4, OPN3, LSR, JMJD6, TENT5C, MXRA7, NOTCH2NLA, COBL, PLXND1, EPS15, COL14A1, NUAK1, PTK2B, PLAAT4, PGRMC2, PHKA1, HMGB3, LDB2, IGFBP3, NPTN,
NEDD9, ALDH3A2, KRT15, AZGP1, ABHD2, LGR4, MPRIP, PCK1, AQP3, DIRAS3, SPP1, PCCA, ENTPD3, PRKCZ, SEC24B, CEBPA, PIK3R1, TMT1A, RGS4, LY6E, PIM2, PICALM, SPINK1, CEBPD, VPS4B,
XPNPEP1, SPON2, ICMT, SERPINA1, SORBS2, DNAJB14, APLP2, PCP4, ACAA1, CDCA4, REEP1, DHX15, RANBP6, PTS, SLC26A2, BPIFA1, HELLS, FGL1, FKBP14, MSLN, LAMB1, NNMT

Down-regulated or lower (242):
ABCG2, ABLIM1, ACOX2, ACP6, ADAM10, AK4, AKR1B10, ALCAM, ALDH1A2, ALDH5A1, ALDH6A1, ALOX5, ALOX5AP, ANP32A, ANXA3, AP2B1, APEX1, APOBEC3A, ARFIP2, ARHGDIB, ARHGEF6, ARNT2, ARPC1A, ASNS, ASPH,
AUTS2, BANK1, BIK, BUD23, CANX, CAPRIN1, CASC3, CCL4, CCNA1, CCNB1IP1, CCR5, CCRL2, CD1A, CD1B, CD1E, CD200, CD40, CD48, CD69, CDH1, CDK14, CEACAM6, CELSR1, CHAC1, CHD7,
CHN1, CITED2, CLC, CLEC5A, CPA3, CRABP1, CRABP2, CSF2RB, CSRP2, CXCL10, CXCL11, CXCL9, CYP4B1, DAD1, DAZAP2, DCUN1D4, DDR1, DEFA4, DKK1, DNTT, DUOX2, EDNRB, EEF1A2, EIF2S3, EIF3D,
EIF3F, EPB41L4B, ERBB4, EXOC5, EZR, F3, FAIM, FAM171A1, FBP1, FCER1A, FKBP4, FOLR1, FOSL1, GALNT3, GASK1B, GATM, GDI2, GIMAP4, GNA13, GNAI1, GPM6A, GRB7, GSDMB, GSDME, GSTZ1,
HACD1, HACD3, HNMT, HOMER2, HPGD, HSP90AB1, HSPD1, IER2, IFI16, IFI44L, IGFBP2, IKZF1, IL1A, IL1B, IL27RA, IL2RG, IMPDH2, ITPRID2, JARID2, KAT6B, KCNJ16, KCNK12, KIF5C, KRT19, LAGE3,
LAMA3, LAMP3, LAPTM4B, LCP1, LCP2, LMO4, LRRN3, LTB, LY96, MAL, MCUR1, METRN, MLPH, MMP10, MMP12, MPO, MS4A3, MT1E, MT1G, MT1H, MT1HL1, MT2A, MYB, MYBPC1, MYO1B,
NCF2, NES, NIPSNAP1, NLRP2, NME1, NPR3, NR4A2, NTS, OLFM1, OXA1L, P2RY14, PAPSS1, PAX5, PBX1, PCK2, PCOLCE2, PEA15, PGAP3, PHACTR4, PHLDA1, PODXL, POLE2, PPBP, PPOX, PRG2,
PRSS21, PRTN3, PSAT1, PSMD10, PTHLH, PTK2, PTPRK, PTPRO, PTPRZ1, RAB21, RAI14, RBP1, RCAN1, RCBTB2, REG3A, RHOBTB1, RHOH, RNASET2, RNF130, RPL35, RPL36, RPS5, RPS6KA2, RRS1, SELL,
SERPINB2, SERPINE2, SET, SIRT3, SLC22A4, SLC2A10, SLC3A2, SLC4A4, SLC7A11, SLC7A5, SOX11, SOX9, SSBP2, ST3GAL5, STAM, TACSTD2, TAL1, TARBP1, TBC1D9B, TBXA2R, TCN1, TIMM22, TKTL1, TMCO6, TNFSF10,
TOX, TREM1, TRIB2, TRIB3, TRIM36, TRPA1, TSPAN3, TSPAN7, TSPAN8, TUBB2A, UBE2J1, UBR7, UST, ZFP36L1, ZHX2, ZMYND8, ZNF395

Set: Perzinfotel
